Organism: Homo sapiens
Source: Harmonizome dataset Carcinogenome Chemical Perturbation Carcinogenicity Signatures
Set type: small molecule perturbation
Association: gene-small molecule perturbation associations by differential expression of gene following small molecule perturbation
Measurement: gene expression by L1000 assay

Increased expression (30):
SUV39H1, NOTCH1, RPP38, PPARG, CBR3, E2F2, NUDT9, HLA-DMA, CARMIL1, P4HTM, MEF2C, TIAM1, NOSIP, CHN1, PRR15L, IGHMBP2, JADE2, IKBKE, GPR18, GPATCH8, CYCS, WASF3, DIPK1A, GARRE1, CTLA4,
GSTZ1, COL11A1, TNS3, BFSP2, SYN1

Decreased expression (20):
PCNA TNFRSF21 TARBP1 RPN1 UGDH HACD3 MRPS2 GNAS NVL OXA1L TMEM230 ST6GALNAC2 COPG1 PAF1 PANK2 DDRGK1 SOX12 SENP6 NSMF ZNF133

Gene list: CRCGN013_HEPG2_24H:K24
phenobarbital, sodium 1.25 um perturbation at 24 h in HEPG2 (Carcinogenome)
